Gene list: GSE57871 1 V 12 VORINOSTAT HUMAN (part 2 of 2)
Species: Homo sapiens
Database: Enrichr library RummaGEO DrugPerturbations 2025
Study: GSE57871
Set type: genes differentially expressed after treatment with a drug or compound
Resource: https://rummageo.com/

Down-regulated or lower, continued:
ADGRL2, ADH5, ADI1, ADM5, ADNP, ADPGK, ADSL, ADSS2, AEBP2, AEN, AFG2B, AGK, AGPAT5, AHCY, AHSA1, AIMP1, AJUBA, AK8, AKAP1, AKAP8, AKR1A1, AKT1S1, ALDH16A1, ALDH18A1, ALDH1A3,
ALDH3B1, ALG1, ALG12, ALG6, ALG8, ALKBH4, ALYREF, AMMECR1, AMMECR1L, AMOTL2, AMPD3, ANAPC1, ANAPC15, ANAPC5, ANAPC7, ANGEL2, ANKMY2, ANP32B, ANXA3, AP1G2, AP1S3, AP2B1, AP3M1, APEX1, APH1A,
APOBEC3C, APRT, APTX, AQR, ARB2A, ARHGAP1, ARHGAP10, ARHGAP18, ARHGAP21, ARHGEF1, ARID1B, ARL14EP, ARL4A, ARL4C, ARL5B, ARL6IP4, ARLN, ARMC5, ARMCX5, ARPC1B, ARPP19, ARRDC2, ARTN, ASPSCR1, ASTE1,
ASXL2, ATAD3A, ATAD3B, ATE1, ATF5, ATF6B, ATIC, ATP11C, ATP13A1, ATP5F1A, ATP5F1B, ATP5MC2, ATP9A, ATPAF1, ATXN2L, ATXN7, ATXN7L2, ATXN7L3B, AVEN, AXIN2, B4GALT2, B4GALT3, B4GALT7, BABAM2, BAG2,
BAG5, BAIAP2, BARD1, BAX, BBC3, BCLAF1, BCS1L, BDH1, BECN1, BET1L, BFAR, BHLHA15, BICRAL, BID, BIK, BIRC5, BKGD, BLMH, BLOC1S4, BLOC1S6, BLTP2, BOK, BORA, BRD1, BRD3,
BRIX1, BRK1, BRMS1L, BRPF3, BTBD1, BTBD6, BTBD7, BTF3L4, BTG2, BTG3, BTN3A3, BUB1B-PAK6, BUD23, BZW2, C10orf88, C11orf24, C11orf58, C11orf98, C12orf43, C19orf33, C1orf122, C1orf174, C1orf35, C1QBP, C1QTNF6,
C21orf91, C2CD2, C2CD5, C2orf69, C3orf38, C3orf52, C5orf24, C8orf33, CABLES1, CALD1, CAMK2D, CAMKK1, CAMKK2, CANX, CAPN15, CAPN2, CAPRIN1, CARD8, CARM1, CARNMT1, CASC3, CASP2, CAV1, CAV2, CBFB,
CCAR2, CCDC117, CCDC137, CCDC14, CCDC149, CCDC6, CCDC86, CCDC97, CCNB2, CCNG1, CCNL1, CCNQ, CCNT2, CCT3, CCT5, CCT6A, CCT7, CCT8, CD164, CD99L2, CDC37L1, CDC42EP1, CDC42SE2, CDCA7, CDK2AP1,
CDK4, CDK6, CDKN2A, CDV3, CDX2, CEBPA, CEBPD, CENATAC, CENPB, CENPV, CEP95, CERS2, CFAP20, CFAP410, CFAP97, CFDP1, CFL2, CFLAR, CHAMP1, CHCHD4, CHD1, CHD1L, CHERP, CHRAC1, CHST3,
CIRBP, CKAP4, CKS1B, CLCC1, CLINT1, CLPP, CLPTM1L, CLUH, CMPK1, CMTM7, CNBP, CNEP1R1, CNOT6, COA3, COA4, COA7, COIL, COLGALT1, COMMD5, COMTD1, COPS4, COPS5, COPZ1, COQ8A, CORO7-PAM16,
COX20, COX5B, COX7C, CPNE2, CPNE7, CPSF4, CPSF6, CPSF7, CRACR2A, CRKL, CRLS1, CROCC, CRPPA, CRTC1, CS, CSDE1, CSE1L, CSNK1D, CSTF1, CTBP1, CTNNB1, CTNS, CTPS1, CTPS2, CUEDC1,
CUL1, CUL4A, CUL5, CUTC, CWC22, CYB561A3, DARS1, DARS2, DAXX, DAZAP1, DAZAP2, DBF4, DBNDD2, DBR1, DCAF1, DCAF13, DCP1B, DCPS, DCTD, DCTN4, DDTL, DDX1, DDX11, DDX17, DDX18,
DDX20, DDX23, DDX27, DDX39A, DDX39B, DDX42, DDX46, DDX5, DDX54, DDX56, DDX6, DEAF1, DECR2, DEK, DELE1, DENND11, DEPDC1, DFFB, DGCR8, DGUOK, DHRS3, DHRS4, DHX30, DHX33, DHX37,
DIAPH1, DIDO1, DIMT1, DIS3L, DKC1, DMTN, DNAAF5, DNAJB12, DNAJB9, DNAJC11, DNAJC14, DNAJC2, DNAJC25, DNAJC5, DNAJC7, DNAJC8, DNPH1, DPEP3, DPF2, DPH1, DPH2, DPH5, DPH7, DPM2, DPP7,
DPY19L3, DSCAM, DTD1, DTWD1, DTX3L, DUS1L, DUS2, DUS3L, DUSP2, DUSP3, DUSP9, DXO, DYNC1LI1, DYRK2, E2F3, E2F4, EARS2, ECHDC1, ECI1, ECPAS, EEF1AKMT1, EEF1D, EFHD2, EGLN1, EHF,
EI24, EID1, EID2, EIF1AX, EIF2AK2, EIF2D, EIF2S2, EIF2S3, EIF3B, EIF3E, EIF3J, EIF3L, EIF4A1, EIF4B, EIF4E2, EIF4G2, ELAC2, ELF4, ELOA, ELOF1, EMB, EMC10, EMILIN2, ENO1, ENOX2,
ENTR1, ENY2, EOGT, EPC2, EPDR1, EPOP, EPRS1, ERAL1, ERBB2, EREG, ERI1, ERI2, ERLIN1, ERP29, ERRFI1, ERVMER34-1, ESD, ETF1, ETS2, EVA1C, EWSR1, EXOC7, EXOSC3, EXOSC6, EXOSC7,
EXOSC8, EZH2, F12, FAAP100, FADS2, FAIM, FAM120AOS, FAM133B, FAM13A, FAM171A1, FAM216A, FAM217B, FAM219B, FAM89A, FANCL, FAR2, FARSA, FBL, FBRSL1, FBXL14, FBXL3, FBXO28, FBXO30, FBXO31, FBXO6,
FBXO7, FBXW2, FBXW4, FCHO2, FERMT1, FIGN, FIZ1, FJX1, FKBP3, FKBP4, FKBP5, FLII, FLVCR1, FMC1-LUC7L2, FNBP4, FNDC3A, FOCAD, FOSL1, FOXJ2, FOXM1, FOXN2, FOXO3, FRMD8, FSAF1, FSCN3,
FUS, FUT4, FXN, FYCO1, FYTTD1, FZD6, G3BP1, G3BP2, GAA, GALNT1, GALNT15, GALNT2, GALP, GALR2, GAR1, GAREM2, GARS1, GART, GATAD2A, GATB, GBA1, GBE1, GEMIN4, GET1-SH3BGR, GFER,
GFUS, GINS3, GLOD4, GLUL, GLYR1, GMEB2, GNAI1, GNB1, GNG11, GNG12, GNPDA1, GNPDA2, GNPNAT1, GOLGA1, GOLM1, GOLPH3, GORASP2, GOSR1, GPAT2, GPATCH4, GPBP1L1, GPCPD1, GPD2, GRID1, GRK2,
GRPEL1, GRPEL2, GSPT1, GSTP1, GTF2E1, GTF2H2C, GTF3A, GTF3C6, GTPBP10, GTPBP6, GUF1, H2AJ, H2AZ1, HACL2, HAS3, HCCS, HCFC1, HDAC2, HDDC2, HDGF, HDHD5, HEATR1, HECTD1, HGH1, HINT1,
HIPK3, HMBS, HMG20A, HMGB2, HMGB3, HMGN2, HMGN4, HMGXB4, HNRNPA0, HNRNPA1, HNRNPA3, HNRNPAB, HNRNPC, HNRNPD, HNRNPDL, HNRNPF, HNRNPH2, HNRNPK, HNRNPL, HNRNPM, HNRNPR, HNRNPU, HNRNPUL1, HOMER3, HOOK2,
HOXA10, HOXA9, HOXB8, HOXB9, HPRT1, HPS1, HPS6, HS6ST2, HSP90AB1, HTR7, HYI, HYLS1, HYPK, IARS1, IBA57, IBTK, ICE2, ID3, IFFO2, IFIT5, IFNGR2, IFRD2, IL27RA, IL32, ILF3,
IMP4, IMPDH1, IMPDH2, INAFM2, ING5, INO80D, INPP4B, INPP5E, INTS10, INTS14, INTS15, INTS9, IP6K1, IPO4, IPO5, IPO7, IQCB1, IQSEC1, IRAK1, IRX4, ISCA1, ISOC1, IST1, ISYNA1, ITGB1,
ITGB5, ITGBL1, ITPA, ITPRID2, ITPRIPL1, ITPRIPL2, IVD, IVNS1ABP, JADE1, JADE2, JMJD4, JMJD6, JMJD8, JPH1, JTB, KAT8, KBTBD6, KCNK5, KCTD15, KCTD2, KCTD3, KDM1A, KDM2B, KDM3A, KDM8,
KDSR, KEAP1, KHDRBS1, KHSRP, KIF15, KIF20A, KITLG, KLF16, KLF3, KLHDC3, KLHL18, KLHL42, KLHL9, KMT5A, KNOP1, KPNA5, KRI1, KRR1, KTI12, KXD1, L3MBTL2, LAD1, LAGE3, LAMTOR1, LANCL2,
LAP3, LARGE2, LARP1, LARS1, LARS2, LATS1, LDHA, LDHB, LDLRAD3, LETM1, LIN7C, LITAF, LMNB1, LMNB2, LONRF1, LPAR1, LPGAT1, LRFN4, LRIG3, LRP12, LRP3, LRRC40, LRRC41, LRRC57, LRRC58,
LRRC59, LRRC61, LRRC8A, LRRC8B, LRRC8D, LRRK1, LRSAM1, LSM12, LSM14A, LSM14B, LSM2, LSM7, LSM8, LTAP1, LTBR, LTV1, LUC7L2, LUC7L3, LY6E, LYN, LZTS2, M6PR, MACROH2A1, MACROH2A2, MAEA,
MAGEB1, MAGED1, MALT1, MAML1, MAP2K7, MAP3K20, MAP3K4, MAP4K4, MAPK1, MAPK13, MAPK1IP1L, MARCKS, MARK2, MARS2, MARVELD1, MARVELD2, MATR3, MAZ, MB21D2, MBIP, MBNL1, MBTD1, MCCC2, MCM3, MCM5,
MCM7, MCM9, MCMBP, MCPH1, MCRS1, MDFI, MECP2, MED11, MED22, MED24, MEF2C, MEIS2, MEPCE, METAP1D, METTL1, METTL15, METTL4, METTL5, METTL8, MEX3A, MEX3C, MEX3D, MFAP2, MFAP3, MFHAS1,
MGAT4B, MGME1, MGRN1, MIB2, MIEF2, MISO1, MIURF, MKX, MLEC, MLKL, MLLT6, MLST8, MMAB, MMADHC, MMP24OS, MND1, MOGAT1, MOGS, MPHOSPH6, MPP7, MPZ, MPZL2, MRGBP, MRM2, MRPL15,
MRPL19, MRPL23, MRPL24, MRPL3, MRPL36, MRPL41, MRPL44, MRPL45, MRPL48, MRPL54, MRPL9, MRPS2, MRPS21, MRPS27, MRPS35, MRPS6, MRPS7, MRPS9, MRRF, MRS2, MRTO4, MSANTD3, MSI2, MSL1, MSL2,
MT1E, MTA1, MTA2, MTA3, MTAP, MTARC1, MTCH2, MTERF3, MTERF4, MTFP1, MTG1, MTHFD1, MTHFD1L, MTHFD2, MTPN, MTRFR, MTSS2, MTUS1, MVB12B, MYBBP1A, MYCBP2, MYD88, MYO19, MYO1D, MYO1E,
MYOF, MZT2A, MZT2B, N4BP2L2, NAA15, NAA25, NAA50, NACA, NADK, NAE1, NAF1, NALF2, NANOS3, NAP1L1, NARS1, NASP, NAT10, NAT9, NAXD, NCBP2, NCBP2AS2, NCBP3, NCDN, NCR3LG1, NCS1,
NDST1, NDUFA10, NDUFA6, NDUFAF4, NDUFAF5, NDUFAF6, NDUFB4, NDUFS2, NDUFS6, NEBL, NECTIN3, NEIL2, NEIL3, NEK10, NELFA, NETO2, NEU3, NFATC2IP, NFE2L2, NFE2L3, NFKB1, NFKBIA, NFKBIB, NFYB, NGRN,
NHLRC3, NHP2, NIFK, NIP7, NIPA1, NIPSNAP3A, NKIRAS1, NLE1, NMD3, NME1, NME2, NME6, NMI, NOB1, NONO, NOP14, NOP16, NOP53, NOP56, NPEPPS, NPM1, NR1H2, NR2F1, NR4A2, NRBP1,
NRIP1, NSD2, NSMAF, NSMCE1, NSUN2, NSUN3, NSUN4, NT5DC1, NT5DC2, NTMT1, NUBP2, NUCKS1, NUDT1, NUDT3, NUP160, NUP188, NUP205, NUP35, NUP42, NUP54, NUP62, NUP85, NUTF2, NXT1, OCIAD1,
OCRL, ODAD2, OGFOD1, OGFOD3, OGFRL1, OR1D2, OSMR, OTUD4, OXA1L, OXSR1, P3H3, P3H4, PA2G4, PABPC1, PABPC4, PAFAH2, PAICS, PAIP1, PAK1IP1, PALD1, PAN3, PANK1, PANX1, PARK7, PARL,
PARP14, PARP4, PARVA, PARVB, PATZ1, PAWR, PAXBP1, PAXIP1, PBDC1, PBRM1, PBX2, PCDH7, PCDHGA10, PCGF5, PCID2, PCNX4, PDAP1, PDCD2L, PDCD5, PDCL3, PDE4B, PDF, PDIA5, PDP2, PDZD8,
PEBP1, PEF1, PEMT, PES1, PET117, PEX26, PEX5, PFKL, PGAM4, PGAM5, PGAP4, PHB1, PHF10, PHF19, PHF2, PHGDH, PHKA1, PHLDB2, PHLPP2, PIGC, PIGQ, PIGW, PIMREG, PITRM1, PKN2,
PKN3, PKP3, PLAGL1, PLAU, PLCE1, PLD6, PLEKHG3, PLEKHJ1, PLEKHN1, PLIN2, PLK1, PLP2, PLS3, PLXNB2, PM20D2, PMEPA1, PMF1-BGLAP, PMM2, PMPCA, PNISR, PNN, PNRC2, POGK, POGLUT3, POLD2,
POLDIP2, POLE3, POLGARF, POLR1B, POLR1D, POLR1F, POLR1G, POLR1H, POLR2D, POLR2M, POLR3C, POLR3G, POM121, POM121C, PON2, PPAN-P2RY11, PPFIBP1, PPIF, PPIH, PPIL2, PPIP5K2, PPP1R14B, PPP1R8, PPP2R1A, PPP4R3A,
PPP5C, PPRC1, PQBP1, PRCC, PRDM4, PRDX5, PRELID3B, PRICKLE1, PRKACB, PRKAG1, PRKAR1B, PRKX, PRMT1, PRMT3, PRMT6, PRMT7, PRNP, PRPF19, PRPF39, PRPF6, PRPS2, PRPSAP2, PRR13, PRRC1, PRRC2A,
PSAT1, PSMA4, PSMB10, PSMD13, PSMD5, PSMD7, PSMG4, PSPC1, PSRC1, PTBP1, PTBP2, PTCD3, PTDSS1, PTMA, PTOV1, PTPMT1, PTPN18, PTPN2, PTPRA, PTRH2, PUDP, PUF60, PUM2, PUM3, PUS1,
PUS7, PUS7L, PWP1, PWP2, PYCR1, PYGO2, PYM1, QDPR, QTRT2, RAB18, RAB21, RAB35, RAB3GAP1, RAB43, RAB8B, RABEPK, RACK1, RAD21, RAI1, RAMP1, RAN, RANBP1, RANGAP1, RANGRF, RAP2B,
RASL11A, RASSF3, RAVER1, RAVER2, RBBP4, RBFOX2, RBM10, RBM12, RBM14-RBM4, RBM15B, RBM17, RBM18, RBM22, RBM23, RBM3, RBM34, RBM38, RBM4B, RBM7, RBM8A, RBMX, RBMXL1, RBPMS, RCC1, RCC1L,
RCC2, RCE1, RCHY1, RCN1, RDH10, RDH11, REEP3, REPIN1, REPS1, RFFL, RFNG, RHOA, RHOBTB3, RHOD, RIMOC1, RIN3, RIOK1, RIOX2, RIPK1, RIPK2, RMI1, RMP64, RNASE1, RNASE3, RNASEH1,
RNASEH2B, RND3, RNF103-CHMP3, RNF13, RNF149, RNF166, RNF2, RNF6, RNF7, RNPS1, RPF2, RPIA, RPL11, RPL28, RPL6, RPL7, RPL7L1, RPN1, RPP25L, RPRD1B, RPS10-NUDT3, RPS27, RPS6KA4, RPUSD4, RRN3,
RRP12, RRP15, RRP1B, RRP9, RRS1, RSAD1, RSL1D1, RSL24D1, RSRC1, RTKN, RTL6, RTL8A, RTRAF, RUFY1, RUFY2, RWDD4, RYK, SACK1H, SACM1L, SAFB, SAFB2, SARNP, SARS2, SAV1, SAYSD1,
SBNO2, SCAF1, SCAF8, SCAMP1, SCAMP4, SCARA3, SCARB2, SCO1, SCRN1, SDAD1, SDHAF1, SDR39U1, SEC14L2, SEC23A, SEC61A1, SEH1L, SELENOI, SEMA4C, SENP6, SEPHS1, SEPTIN11, SEPTIN2, SEPTIN8, SERINC5, SERP1,
SERPINH1, SERTAD1, SET, SETD1B, SETD7, SETDB1, SETMAR, SF3B1, SF3B3, SF3B5, SFPQ, SFXN4, SH2D4A, SH3BGRL, SH3BP2, SH3GLB1, SH3RF1, SHISA5, SHLD2, SHMT2, SIAH1, SIAH2, SIGMAR1, SIM2, SIRT5,
SKI, SLC10A3, SLC12A7, SLC12A8, SLC12A9, SLC16A1, SLC16A9, SLC18B1, SLC19A1, SLC19A2, SLC1A3, SLC25A13, SLC25A22, SLC25A24, SLC25A26, SLC25A3, SLC25A38, SLC25A6, SLC29A1, SLC29A2, SLC30A7, SLC35B2, SLC35D2, SLC35F2, SLC35G1,
SLC35H1, SLC37A1, SLC38A1, SLC39A7, SLC3A2, SLC43A3, SLC5A6, SLC66A2, SLC7A2, SLC7A5, SLC7A6, SLC7A6OS, SLC9A3, SLPI, SLTM, SMAD1, SMAD3, SMAGP, SMARCA4, SMARCA5, SMARCAD1, SMARCB1, SMARCC1, SMARCD1, SMARCE1,
SMG8, SMG9, SMIM15, SMIM44, SMNDC1, SMOX, SMURF2, SMYD2, SND1, SNRNP40, SNRPC, SNRPD2, SNRPE, SNRPF, SNU13, SNX12, SNX5, SOAT1, SOCS6, SORBS3, SORD, SP3, SPAG7, SPATS2, SPG21,
SPIN2B, SPIN4, SPINDOC, SPNS1, SPOP, SPPL2A, SPRYD4, SRC, SREK1, SREK1IP1, SRI, SRMS, SRP14, SRP72, SRRD, SRRM2, SRSF1, SRSF10, SRSF3, SRSF4, SRSF6, SRSF7, SRSF8, SS18, SSB,
SSBP1, SSRP1, SSU72, ST20-MTHFS, ST6GAL1, STAG2, STARD7, STEAP3, STIP1, STK26, STK38L, STK39, STMN1, STOML2, STRN4, STT3A, STX10, STX18, SUCLG2, SUMO2, SUPT16H, SYBU, SYDE1, SYK, SYMPK,
SYNCRIP, SYPL1, TACR1, TADA1, TADA2B, TAF11, TAF2, TAF5L, TAF9B, TAGLN, TAPBP, TAPT1, TARS1, TASOR2, TAX1BP3, TBC1D30, TBC1D9B, TBL1XR1, TBL2, TCERG1, TCF12, TCF25, TCF7L2, TCOF1, TEAD4,
TEF, TENT4A, TERF2IP, TET3, TFAP2E, TFAP4, TFB2M, TFCP2, TFDP1, TFG, TFPI, TGFBR2, TGFBRAP1, TGIF1, TGOLN2, THAP12, THAP3, THAP4, THG1L, THOC5, THOC6, THRAP3, THUMPD2, TIA1, TIAL1,
TIFA, TIMCC, TIMELESS, TIMM22, TIMM44, TIMM8A, TIPIN, TJAP1, TLCD3A, TLK1, TLK2, TLNRD1, TM4SF18, TMA16, TMBIM1, TMBIM4, TMEM109, TMEM123, TMEM129, TMEM131L, TMEM147, TMEM150A, TMEM165, TMEM168, TMEM177,
TMEM201, TMEM203, TMEM214, TMEM216, TMEM222, TMEM250, TMEM268, TMEM35B, TMEM39A, TMEM39B, TMEM43, TMEM51, TMEM64, TMEM87A, TMEM94, TMEM97, TMPO, TMPRSS4, TMTC4, TMX2, TMX3, TNFRSF10D, TNIP2, TNK1, TNPO2,
TNRC18, TNS3, TOE1, TOM1L1, TOMM34, TOMM40, TONSL, TOP1MT, TOPORS, TOR1A, TP53, TP53I3, TP53RK, TRA2B, TRAF4, TRAF7, TRAP1, TRAPPC12, TRIAP1, TRIB3, TRIM13, TRIM14, TRIM16, TRIM25, TRIM28,
TRIM37, TRIM65, TRIP6, TRIT1, TRMT10C, TRMT2B, TRMT5, TRMT61A, TRMU, TRNT1, TRPC4AP, TRPM2, TRRAP, TSEN15, TSEN34, TSLIG3A, TSR1, TSTD2, TTC19, TTC27, TTC38, TTF2, TTLL12, TUBB, TUBB6,
TUFM, TUG1, TULP3, TWF1, TWNK, TXLNG, TXNDC5, TXNL4A, TYMS, TYW2, TYW3, U2AF1, U2AF2, U2SURP, UBA5, UBAC2, UBAP2, UBAP2L, UBE2D1, UBE2D3, UBE2E1, UBE2G2, UBE2J1, UBE2K, UBE2Q2,
UBE2Z, UBE3A, UBIAD1, UBP1, UBQLN2, UBQLN4, UBTF, UBXN8, UCK2, UFC1, UGCG, UGDH, UHMK1, UHRF1, UIMC1, UNC93B1, UNG, UNK, UPF1, UQCRFS1, URB1, URB2, URGCP, URI1, USP13,
USP24, USP3, USP36, USP37, USP46, USP48, USP5, USP6NL, USP7, UTP15, UTP18, UTP20, UTP23, UTP4, UXT, VANGL1, VAV1, VCAN, VCF2, VDAC2, VKORC1L1, VMA21, VPS28, VPS35L, VPS36,
VPS37B, VPS4B, VPS52, VPS72, VRK1, VRK2, VSIG10, WDR13, WDR18, WDR3, WDR46, WDR5, WDR6, WDR74, WDR75, WDR77, WDR81, WDR82, WEE1, WIZ, WLS, WRNIP1, WSB2, WTAP, XBP1,
XPO5, XPOT, XRCC5, XRN2, YAP1, YARS2, YBX1, YBX3, YIF1A, YJU2, YOD1, YTHDF1, YTHDF3, YWHAG, YY1, ZBED4, ZBED5, ZBTB1, ZBTB2, ZBTB24, ZBTB33, ZBTB35, ZC3H12C, ZC3H7B, ZCCHC10,
ZCCHC3, ZCCHC7, ZDHHC16, ZDHHC18, ZFP1, ZFP36L2, ZFP64, ZFP91, ZFX, ZMPSTE24, ZMYND11, ZMYND19, ZNF100, ZNF107, ZNF124, ZNF146, ZNF169, ZNF195, ZNF202, ZNF22, ZNF24, ZNF26, ZNF282, ZNF286A, ZNF296,
ZNF302, ZNF316, ZNF32, ZNF335, ZNF33A, ZNF358, ZNF398, ZNF428, ZNF444, ZNF480, ZNF496, ZNF518A, ZNF552, ZNF561, ZNF574, ZNF580, ZNF614, ZNF618, ZNF639, ZNF644, ZNF653, ZNF675, ZNF678, ZNF680, ZNF689,
ZNF691, ZNF692, ZNF696, ZNF711, ZNF714, ZNF721, ZNF746, ZNF777, ZNF830, ZNF84, ZNFX1, ZNG1A, ZNG1C, ZNG1E, ZNG1F, ZWILCH, ZWINT, ZXDB
